# BRD-K54606188_(+)-JQ1_HA1E_24_h_1.11_um

Organism: Homo sapiens
Source: Harmonizome dataset LINCS L1000 CMAP Signatures of Differentially Expressed Genes for Small Molecules
Set type: small molecule perturbation
Association: gene-small molecule associations by differential expression of gene following small molecule perturbation
Measurement: gene expression by L1000 assay

Increased expression (100):
MATN2, CTR9, CIRBP, METRN, TFF1, CXADR, TXNRD1, FGFR3, FCGBP, H1-2, OGA, CES1, H2BC12, TFRC, HDAC1, PIK3C2B, ASS1, 1060P11.3, CA2, PRKAR2B, XIST, ABAT, SELENOP, FGL1, RBP4,
MEF2C, MAN2A1, CRISPLD2, GAGE3, ANKRD11, SPINK4, BTG1, H2AC6, ADI1, ORM1, HOXA10, LTBP1, ANKRD36B, FGFR2, CDKN1A, KLHL24, PGAP1, SCNN1A, NID2, ATF3, CPA3, GLUL, SULF1, PURA, MUC2,
ASMTL, BBLN, CALCRL, H2BC12L, SEPTIN10, RADX, GSTM3, CLCA1, RGS2, TOB1, AREG, HOXA5, CDH1, JAG2, GPNMB, VNN1, PDCD4, ID1, ALDH2, VAMP1, ISYNA1, HEBP1, ZNF331, LOC100272216, CLNS1A,
EMP2, IFI6, TPD52L1, FAM117A, NEAT1, DCAF16, SULT1A1, ACKR3, ALDH3A2, ZG16, TCF7L2, OSR2, CDC50B, PLAAT3, INPP5F, PEG10, SHTN1, THBS2, DSP, IL13RA2, FABP4, AAMDC, CCNG2, THBD, BPTF

Decreased expression (110):
FKBP11, BCAT1, HLA-DQB1, S100A11, VCAM1, VDAC1, IL32, LGR5, C6orf62, AMD1, TPM4, GTF3A, SLAMF8, S100A9, ARF1, SORBS3, CFLAR, IFRD2, CNDP2, CCL2, S100A8, S100A2, HSPA8, CXCL1, ALDH3A1,
CXCL10, SPRY2, PRSS23, ODAM, CXCL14, AK4, C1QB, FOSL1, LGALS3BP, SOX9, TNFAIP2, RASA1, SLC16A3, HMGCS1, CBR3, EBP, SACS, P2RX5, HLA-DPB1, TPM1, CYTL1, KRT14, KCNN4, CCL18, XPO7,
AXL, XBP1, PSMB8, CYB5A, GALNT14, FCGR1BP, SFRP1, EMP3, TNC, CYP51A1, ENO1, KRT17, LOX, FABP7, PLTP, FABP5, DCLK1, TRIB2, CCNA2, CALML5, MOK, CRYAB, NETO2, CST7, NREP,
YTHDF1, NIBAN1, ZBTB38, TM4SF1, PYCR1, IGF2BP3, CXCL9, TGFB1I1, MICALL1, GBP2, TARP, BASP1, CRISP3, CDC42EP3, LMAN1, CD59, ZBTB20, PEA15, JMJD6, CEACAM6, EIF5A, LTF, PDGFC, IFI16, CDH2,
TAGLN2, GBP1, ANPEP, IGFBP3, PLAT, CST1, HBB, MYL9, REEP5, CXCL5
